CPC014 HCC515 6H-b4313-10.0
Homo sapiens, Enrichr library LINCS L1000 Chem Pert

Set type: genes differentially expressed after treatment with a drug or compound
Resource: https://clue.io/

Up-regulated or higher (109):
A2M, A4GALT, ABR, ACAA2, ACO2, AKAP13, AKAP8L, ALDOB, AMT, AMZ2, ANKRD10, ANKRD12, ANKRD36BP2, APAF1, AQP1, ARHGEF3, ARHGEF6, ARL6IP1, ATG4B, AURKA, BATF, BHMT, BSPRY, C11orf71, C5,
CA12, CA6, CALM3, CAPN10, CASP6, CCDC59, CCHCR1, CCL25, CD44, CD81, CD84, CDH3, CDHR1, CENPC, CLN3, CORO1A, CRBN, CSF3R, CST8, CTBP1, DBP, DCLK1, DEFB1, DICER1, DNAI2,
DSG2, EIF3G, ELOVL2, EP300, ERLIN1, FBXL12, FBXO24, FNBP1, FOSL2, FOXC2, GPER1, HIGD1B, HIGD2A, HLTF, HNF4G, HNRNPA3, HSP90B1, HSPH1, IGHM, INF2, ING1, ISOC1, ITGA4, ITGB3, ITGB4,
JUN, KBTBD2, KCNMA1, KLHL26, MAP2K2, MEIS3P1, MELK, MTHFD2, MVB12B, NBR1, NCR3, NREP, OGFOD3, PHGDH, PLCB3, PLXNA1, PMS2P5, PPP1R14B, PREPL, PTK2B, PTMA, REEP5, RFPL2, RITA1, RPL18,
SH3BP5, TCERG1, TMCO1, TOMM70, UBE3B, UTP14A, VAMP2, ZNF329, ZNF586

Down-regulated or lower (45):
- ADO (2-aminoethanethiol dioxygenase)
- COCH (cochlin)
- IGF2R (insulin like growth factor 2 receptor)
- FCAR (Fc alpha receptor)
- POU3F2 (POU class 3 homeobox 2)
- JMJD6 (jumonji domain containing 6, arginine demethylase and lysine hydroxylase)
- HLA-DRA (major histocompatibility complex, class II, DR alpha)
- BNIP3L (BCL2 interacting protein 3 like)
- DPY19L2P2 (DPY19L2 pseudogene 2)
- SYNE2 (spectrin repeat containing nuclear envelope protein 2)
- TMEM230 (transmembrane protein 230)
- EPB41L1 (erythrocyte membrane protein band 4.1 like 1)
- HNRNPL (heterogeneous nuclear ribonucleoprotein L)
- LILRA2 (leukocyte immunoglobulin like receptor A2)
- COPB2 (coat protein complex I subunit beta 2)
- DPT (dermatopontin)
- APOOL (apolipoprotein O like)
- ADAR (adenosine deaminase RNA specific)
- ANAPC5 (anaphase promoting complex subunit 5)
- IPO13 (importin 13)
- CACNB1 (calcium voltage-gated channel auxiliary subunit beta 1)
- AQP1 (aquaporin 1 (Colton blood group))
- FMO2 (flavin containing dimethylaniline monoxygenase 2)
- GNL3L (G protein nucleolar 3 like)
- ANK2 (ankyrin 2)
- PATJ (PATJ crumbs cell polarity complex component)
- MTMR4 (myotubularin related protein 4)
- PAGR1 (PAXIP1 associated glutamate rich protein 1)
- APMAP (adipocyte plasma membrane associated protein)
- GFPT1 (glutamine--fructose-6-phosphate transaminase 1)
- TEAD3 (TEA domain transcription factor 3)
- PTPRC (protein tyrosine phosphatase receptor type C)
- IGHM (immunoglobulin heavy constant mu)
- KRT8P12 (keratin 8 pseudogene 12)
- HPCAL4 (hippocalcin like 4)
- ENPP1 (ectonucleotide pyrophosphatase/phosphodiesterase 1)
- ACRV1 (acrosomal vesicle protein 1)
- CFLAR (CASP8 and FADD like apoptosis regulator)
- CARMIL1 (capping protein regulator and myosin 1 linker 1)
- SASH3 (SAM and SH3 domain containing 3)
- CLINT1 (clathrin interactor 1)
- C10orf95 (chromosome 10 open reading frame 95)
- CETN3 (centrin 3)
- CDC14B (cell division cycle 14B)
- GLCE (glucuronic acid epimerase)
